Organism: Rattus norvegicus
Source: Enrichr library DrugMatrix
Set type: genes differentially expressed in rat or human cells and tissues after a compound
Resource: https://ntp.niehs.nih.gov/drugmatrix/

Up-regulated or higher (381):
Aanat, Abhd14b, Acaa1b, Acadl, Acads, Acsl1, Adam10, Adh1c, Adh4, Adora1, Adra1b, Adra2b, Agxt2, Ak3, Akap4, Alad, Alb, Amacr, Anapc11, Ang, Aox1, Ap2b1, Ap2m1, Apc, Aph1a,
Apoa1, Apoc1, Apoe, ARD1, Arf5, Arg1, Arhgef7, Arl1, Asgr2, Asic3, Atad2, Tat, Atp5f1d, Atp5mc2, Atp5pb, Atp5po, Atp6v1c1, Atp6v1h, Atp7b, Azgp1, Bacc1, Bet1, Bola1, Bri3, Bsg,
Bzw1, C18h18orf32, C1h11orf58, C4bpa, C4bpb, C5h1orf210, C8b, C9, Cavin3, Cckar, Ccng1, Ccr5, Ccs, Cd302, Cdc42, Cdo1, Ces1c, Ces1e, Cfi, Chrna1, Chrnb1, Cisd1, Cldn3, Clpp, Col18a1,
Copb2, Cops9, Cox5a, Cpb2, Cpn1, Cpt1a, Creg1, Csad, Cstpp1, Ctsh, Cuta, Cyp17a1, Cyp2c11, Cyp2e1, Cyp2u1, Cyp7a1, Dao, Dazap1, Dcxr, Decr1, Desi2, Dhrs1, Dio1, Uox, Dohh,
Dus1l, Eci3, Eef1b2, Eif2s1, Eif2s2, Eif3g, Eif4a1, Eif4e2, Eif4ebp1, Emc3, Enpp2, Ephx1, Erlin1, Etf1, F10, F5, Fabp7, Fah, Fbp1, Fbxw5, Fcgrt, Fgb, Fh, Fkbp11, Fmo1,
Ftcd, G0s2, Gars1, Gc, Gclm, Gda, Gdf15, Gemin6, Gfra3, Ghdc, Glyatl2, Gne, Gnmt, Grhpr, Grm7, Grpel1, Gss, Gstm1, Gsta3, Gstt3, Gys2, Haao, Hacl1, Hadhb, Hal, Hand1,
Herpud1, Hmgcr, Hoga1, Hp, Hpn, Hprt1, Hrg, Hrk, Hsd17b10, Hsd17b2, Hspa8, Hspb3, Hspb8, Iah1, Ibsp, Id3, Idi1, Ilk, Immt, Inmt, Isca2, Isg20l1, Itih3, Itm2c, Jade1,
Jagn1, Katnbl1, Kcna2, Khk, Klkb1, Lamtor1, Lcat, Leng9, Macrod1, Maml3, Manf, Map2k5, Mapk14, Marf1, Masp2, Mat1a, Mat2b, Mbd3, Mbl1, Mcee, Mcpt1, Mfsd2a, Mgat1, Mgat2, Mgst1,
Mif, Mobp, Mpst, Mrnip, Mrpl18, Mrps16, Mrps24, Mrps5, Msmo1, Msrb1, Mst1, Mtarc2, Mtch2, Mvd, Myd88, Naxe, Ndufb8, Ndufs7, Nedd4, Nedd8, Nipsnap1, Nit1, Nit2, Nme3, Npc2,
Npm1, Nr0b2, Nradd, Nsa2, Numb, Nupr1, Odc1, Orm1, Ostf1, P4hb, Pacsin3, Pbld1, Pdia3, Pdia4, Peli1, Pemt, Pex19, Pgap6, Pgrmc1, Pld2, Plg, Polr2c, Polr2i, Pom121, Pon1,
Ppa1, Ppif, Ppm1f, Ppp1ca, Ppp1cc, Ppp3r1, Prdx1, Prdx2, Prdx4, Prkd3, Prodh2, Prpsap2, Psmb2, Psmb3, Psmb7, Psmc4, Psmd3, Psmd6, Psme1, Ptgis, Ptgr1, Pth2r, Puf60, Rabl6, Rack1,
Rai14, Rbm25l1, Rbm8a, Rcl1, Retsat, RGD1565157, Rnd2, Rpl10, Rpl10a, Rpl18, Rpl29, Rpl32, Rpl39, Rpl6, Rps10, Rps11, Rps15, Rps17, Rps19, Rps20, Rps3a, Rps6, Rpsa, Rrad, Rrp7a,
S100b, Sar1b, Sdc2, Sdf2l1, Sds, Sec11a, Selenbp1, Serf2, Serpina10, Serpina3m, Shmt2, Sirt5, Slc17a5, Slc22a7, Slc25a10, Slc25a20, Slc25a33, Slc27a2, Slc2a2, Slc38a3, Slc3a2, Slc6a18, Slc7a7, Slc7a9, Smad5,
Snrnp25, Sod1, Sparc, Srm, Srrm2, Stap2, Stard10, Stat2, Stbd1, Stmp1, Sult1b1, Sult1e1, Sult2a1, Swi5, Syt11, Thpol1, Timm13, Tln2, Tm4sf4, Tmbim6, Tmem126a, Tmem14c, Tmem205, Tmem218, Tmem223,
Tmem256, Tmt1a, Tnf, Tollip, Tor1a, Tpsb2, Tpt1, Trir, Trnt1, Tsku, Tst, Ttn, Ubl4a, Ugp2, Ugt2b15, Unc5a, Uqcrc2, Urah, Use1, Usp2, Usp3, Vps29, Vps33b, Vps51, Vtn,
Wfdc2, Ypel3, Yrdc, Zfp354a, Zp3

Down-regulated or lower (219):
Aadac, Aadat, Abcb11, Acaa2, Acadm, Acly, Acox1, Acox2, Acsl3, Acsl4, Adora3, Adtrp, Auh, Ahcy, Akr1c14, Aldh3a2, Aldh6a1, Amfr, Ankrd13c, Anpep, Apcs, Apoa5, Arap1, Arf4, Arhgef19,
Atp1b1, Atp5f1a, Atp5f1c, Atp5mc3, Atp6ap2, Avpr1a, Bmal1, C2, Carhsp1, Ccl6, Cd14, Cd74, Cdc50a, Cdh1, Cept1, Chka, Chmp5, Chst10, Clpx, Clta, Clybl, Cp, Crem, Crot, Cs,
Csrp1, Cth, Ctsf, Cxxc5, Cyb5a, Cyp2c22, Cyp2c6, Cyp2f4, Cyp3a18, Dab2ip, Ddc, Depp1, Dgat2, Dhtkd1, Diaph1, Dnase1l3, Dram2, Dync1i2, Dynlt3, Echdc2, Ei24, Eif5, Enpp3, Ethe1, Fabp1,
Fads1, Fads2, Fbxo9, Furin, G3bp2, G6pc1, Gamt, Gbe1, Gck, Gckr, Gk, Glod5, Gls2, Gsta2, Hadh, Hao2, Helz2, HIAT1, Hibadh, Hmga2, Hmgn1, Hnrnpk, Hnrnpm, HSD3B, Htra1,
Inhbe, Insig2, Irf2bpl, Itih4, Kank1, Kynu, Ldha, Ldhal1, Lhpp, Lipc, Litaf, Lman1, LOC120101643, LOC120102456, Lypla1, Lypla2, Lyplal1, Mal2, Man1a1, Maob, Marchf6, Mdh2, Mogs, Mrpl41, Mrps33,
Nfe2l2, Ninj1, Nipsnap3a, Nlgn2, Notch2, Nptxr, Nr1h4, Nrep, Nt5e, Nudt4, Osgin1, Pacc1, Papolb, Pcbp1, Pccb, Pecr, Pgk1, Pgrmc2, Phb2, Pigr, Plpbp, Pmvk, Pnrc1, Pon2, Popdc2,
Ppp1cb, Ppp1r3c, Psma5, Psme2, Pxmp2, Rarres2, Rbbp7, Rbis, Rbm39, Rcbtb2, RGD1561181, RGD1564906, Rida, Rnase4, Rnaset2, Rnf130, Rpl12, Rps8, Sc5d, Scp2, Sdhb, Selenof, Selenop, Serpina3c, Serpina3n,
Sert1, Sigmar1, Slc19a2, Slc39a8, Snw1, Snx3, Son, Srd5a1, St3gal6, Stac3, Stt3b, Sult1a1, Sypl1, Tacr1, Tars1, Tbce, Tcp1, Tent2, Tgoln2, Timm10, Tmed9, Tmem135, Tmem150a, Tmem53, Trappc13,
Trim5, Tsc22d1, Tsen34, Tubb4b, Tyrobp, Uba2, Ube2l6, Ubl3, Ugdh, Vdac2, Vdac3, Vegfa, Vkorc1, Wbp1l, Wdr83os, Zfand6, Zfhx4, Zfp36l1, Znrf1

Set: Hydroxyurea-59 mg/kg in Saline-Rat-Liver-3d
